Levobupivacaine (hydrochloride)_hTERT-HPNE
Homo sapiens, Harmonizome dataset Tahoe Therapeutics Tahoe 100M Perturbation Atlas

Levobupivacaine (hydrochloride) perturbation in hTERT-HPNE cell line (Tahoe Therapeutics)

Set type: drug perturbation
Association: gene-drug perturbation associations by differential expression of gene following drug perturbation
Measurement: gene expression by RNA-seq

Increased expression (100):
- B2M (beta-2-microglobulin)
- FN1 (fibronectin 1)
- MYH9 (myosin heavy chain 9)
- EEF2 (eukaryotic translation elongation factor 2)
- NDRG1 (N-myc downstream regulated 1)
- RACK1 (receptor for activated C kinase 1)
- COL6A1 (collagen type VI alpha 1 chain)
- CALR (calreticulin)
- SPARC (secreted protein acidic and cysteine rich)
- RPS12 (ribosomal protein S12)
- GBE1 (1,4-alpha-glucan branching enzyme 1)
- HSP90B1 (heat shock protein 90 beta family member 1)
- COL6A3 (collagen type VI alpha 3 chain)
- BNIP3L (BCL2 interacting protein 3 like)
- GOLGA4 (golgin A4)
- VIM (vimentin)
- PABPC1 (poly(A) binding protein cytoplasmic 1)
- DST (dystonin)
- ADM (adrenomedullin)
- ENO1 (enolase 1)
- P4HA1 (prolyl 4-hydroxylase subunit alpha 1)
- FTL (ferritin light chain)
- RPL23 (ribosomal protein L23)
- HSP90AB1 (heat shock protein 90 alpha family class B member 1)
- KCNMA1 (potassium calcium-activated channel subfamily M alpha 1)
- STC2 (stanniocalcin 2)
- SRRM2 (serine/arginine repetitive matrix 2)
- MMAB (metabolism of cobalamin associated B)
- MT2A (metallothionein 2A)
- HNRNPA2B1 (heterogeneous nuclear ribonucleoprotein A2/B1)
- YBX1 (Y-box binding protein 1)
- VEGFA (vascular endothelial growth factor A)
- PRKG1 (protein kinase cGMP-dependent 1)
- TPM3 (tropomyosin 3)
- PPP1R15A (protein phosphatase 1 regulatory subunit 15A)
- RPL11 (ribosomal protein L11)
- RBPJ (recombination signal binding protein for immunoglobulin kappa J region)
- P4HB (prolyl 4-hydroxylase subunit beta)
- FMNL2 (formin like 2)
- RPL37A (ribosomal protein L37a)
- PTMA (prothymosin alpha)
- RPL3 (ribosomal protein L3)
- DSPP (dentin sialophosphoprotein)
- RPS6 (ribosomal protein S6)
- PRRC2C (proline rich coiled-coil 2C)
- ENO2 (enolase 2)
- HNRNPA1 (heterogeneous nuclear ribonucleoprotein A1)
- KTN1 (kinectin 1)
- ERO1A (endoplasmic reticulum oxidoreductase 1 alpha)
- MMP12 (matrix metallopeptidase 12)
- NFE2L1 (NFE2 like bZIP transcription factor 1)
- HILPDA (hypoxia inducible lipid droplet associated)
- UBR5 (ubiquitin protein ligase E3 component n-recognin 5)
- ASAP1 (ArfGAP with SH3 domain, ankyrin repeat and PH domain 1)
- FAM13A (family with sequence similarity 13 member A)
- PCBP2 (poly(rC) binding protein 2)
- AKAP9 (A-kinase anchoring protein 9)
- RPS3 (ribosomal protein S3)
- PRELID2 (PRELI domain containing 2)
- TPI1 (triosephosphate isomerase 1)
- TTC3 (tetratricopeptide repeat domain 3)
- HLA-A (major histocompatibility complex, class I, A)
- JARID2 (jumonji and AT-rich interaction domain containing 2)
- NBAS (NBAS subunit of NRZ tethering complex)
- ALCAM (activated leukocyte cell adhesion molecule)
- ITPR1 (inositol 1,4,5-trisphosphate receptor type 1)
- FLNA (filamin A)
- TGFBI (transforming growth factor beta induced)
- ESYT2 (extended synaptotagmin 2)
- RPS19 (ribosomal protein S19)
- SERF2 (small EDRK-rich factor 2)
- HNRNPU (heterogeneous nuclear ribonucleoprotein U)
- NUP58 (nucleoporin 58)
- G0S2 (G0/G1 switch 2)
- RPL5 (ribosomal protein L5)
- GOLGB1 (golgin B1)
- MXI1 (MAX interactor 1, dimerization protein)
- NAV2 (neuron navigator 2)
- SLC2A3 (solute carrier family 2 member 3)
- APLP2 (amyloid beta precursor like protein 2)
- TMF1 (TATA element modulatory factor 1)
- UACA (uveal autoantigen with coiled-coil domains and ankyrin repeats)
- PRKAR1A (protein kinase cAMP-dependent type I regulatory subunit alpha)
- ITGB1 (integrin subunit beta 1)
- SPTBN1 (spectrin beta, non-erythrocytic 1)
- MYO10 (myosin X)
- RAB6A (RAB6A, member RAS oncogene family)
- RPL7 (ribosomal protein L7)
- PFKFB4 (6-phosphofructo-2-kinase/fructose-2,6-biphosphatase 4)
- RAI1 (retinoic acid induced 1)
- HIVEP2 (HIVEP zinc finger 2)
- AFF3 (ALF transcription elongation factor 3)
- RPLP1 (ribosomal protein lateral stalk subunit P1)
- HNRNPC (heterogeneous nuclear ribonucleoprotein C)
- CSDE1 (cold shock domain containing E1)
- RPS4X (ribosomal protein S4 X-linked)
- EIF3A (eukaryotic translation initiation factor 3 subunit A)
- CD63 (CD63 molecule)
- RPL35A (ribosomal protein L35a)
- ADAM9 (ADAM metallopeptidase domain 9)

Decreased expression (100):
- GAPDH (glyceraldehyde-3-phosphate dehydrogenase)
- CD44 (CD44 molecule (IN blood group))
- EXT1 (exostosin glycosyltransferase 1)
- ADGRB3 (adhesion G protein-coupled receptor B3)
- COL1A1 (collagen type I alpha 1 chain)
- ELL2 (elongation factor for RNA polymerase II 2)
- OSMR (oncostatin M receptor)
- INHBA (inhibin subunit beta A)
- HMGA2 (high mobility group AT-hook 2)
- PLPP3 (phospholipid phosphatase 3)
- ANKRD28 (ankyrin repeat domain 28)
- ATP13A3 (ATPase 13A3)
- FNDC3B (fibronectin type III domain containing 3B)
- LOXL2 (lysyl oxidase like 2)
- PITPNC1 (phosphatidylinositol transfer protein cytoplasmic 1)
- ATP2B1 (ATPase plasma membrane Ca2+ transporting 1)
- MMP1 (matrix metallopeptidase 1)
- EMP1 (epithelial membrane protein 1)
- PALM2AKAP2 (PALM2 and AKAP2 fusion)
- NR3C1 (nuclear receptor subfamily 3 group C member 1)
- ATP1B3 (ATPase Na+/K+ transporting subunit beta 3)
- HIF1A (hypoxia inducible factor 1 subunit alpha)
- PAPPA (pappalysin 1)
- TM4SF1 (transmembrane 4 L six family member 1)
- EPAS1 (endothelial PAS domain protein 1)
- RFX8 (regulatory factor X8)
- IER3 (immediate early response 3)
- RAI14 (retinoic acid induced 14)
- GREM1 (gremlin 1, DAN family BMP antagonist)
- SIPA1L1 (signal induced proliferation associated 1 like 1)
- CXCL8 (C-X-C motif chemokine ligand 8)
- CCND1 (cyclin D1)
- ARPC2 (actin related protein 2/3 complex subunit 2)
- ACTG1 (actin gamma 1)
- TFPI (tissue factor pathway inhibitor)
- FRMD4A (FERM domain containing 4A)
- DCBLD2 (discoidin, CUB and LCCL domain containing 2)
- MAML2 (mastermind like transcriptional coactivator 2)
- LTBP1 (latent transforming growth factor beta binding protein 1)
- COL4A2 (collagen type IV alpha 2 chain)
- EGFR (epidermal growth factor receptor)
- NALF1 (NALCN channel auxiliary factor 1)
- ITGA2 (integrin subunit alpha 2)
- WNT5A (Wnt family member 5A)
- CDK17 (cyclin dependent kinase 17)
- SASH1 (SAM and SH3 domain containing 1)
- ZEB1 (zinc finger E-box binding homeobox 1)
- TSHZ3 (teashirt zinc finger homeobox 3)
- ZBTB38 (zinc finger and BTB domain containing 38)
- PDE3A (phosphodiesterase 3A)
- RTN4 (reticulon 4)
- AHNAK (AHNAK nucleoprotein)
- FNDC3A (fibronectin type III domain containing 3A)
- SPRED2 (sprouty related EVH1 domain containing 2)
- NAA16 (N-alpha-acetyltransferase 16, NatA auxiliary subunit)
- ADAMTS16 (ADAM metallopeptidase with thrombospondin type 1 motif 16)
- VCL (vinculin)
- PID1 (phosphotyrosine interaction domain containing 1)
- NT5E (5'-nucleotidase ecto)
- SGIP1 (SH3GL interacting endocytic adaptor 1)
- PDE4B (phosphodiesterase 4B)
- LHFPL2 (LHFPL tetraspan subfamily member 2)
- STC1 (stanniocalcin 1)
- ACSL4 (acyl-CoA synthetase long chain family member 4)
- SPRY4 (sprouty RTK signaling antagonist 4)
- GRIK5 (glutamate ionotropic receptor kainate type subunit 5)
- CDC50A (cell division cycle 50 P4-ATPase accessory subunit A)
- SLC4A7 (solute carrier family 4 member 7)
- FOXP1 (forkhead box P1)
- WWTR1 (WW domain containing transcription regulator 1)
- NR4A3 (nuclear receptor subfamily 4 group A member 3)
- PTGS2 (prostaglandin-endoperoxide synthase 2)
- PALLD (palladin, cytoskeletal associated protein)
- NRP1 (neuropilin 1)
- SMAD3 (SMAD family member 3)
- CCDC102B (coiled-coil domain containing 102B)
- ARF1 (ARF GTPase 1)
- JMJD1C (jumonji domain containing 1C)
- PDE4D (phosphodiesterase 4D)
- PARVA (parvin alpha)
- EIF4G3 (eukaryotic translation initiation factor 4 gamma 3)
- RPS24 (ribosomal protein S24)
- FBXL17 (F-box and leucine rich repeat protein 17)
- ZC3H12C (zinc finger CCCH-type containing 12C)
- TNPO1 (transportin 1)
- CHSY1 (chondroitin sulfate synthase 1)
- LOC112694756 (uncharaterized LOC112694756)
- RUNX1 (RUNX family transcription factor 1)
- NAMPT (nicotinamide phosphoribosyltransferase)
- GSK3B (glycogen synthase kinase 3 beta)
- SOCS5 (suppressor of cytokine signaling 5)
- ASPH (aspartate beta-hydroxylase)
- PAMR1 (peptidase domain containing associated with muscle regeneration 1)
- TMEM263 (transmembrane protein 263)
- RHOQ (ras homolog family member Q)
- ANXA2 (annexin A2)
- NPC1 (NPC intracellular cholesterol transporter 1)
- JAK1 (Janus kinase 1)
- DPYD (dihydropyrimidine dehydrogenase)
- HAS2 (hyaluronan synthase 2)
